Gene list: MCF7 DAPHNETIN 10NM 24H
Species: Homo sapiens
Database: Enrichr library Sciplex Drug Perturbation Signatures 2025
Set type: genes differentially expressed after treatment with a drug or compound
Resource: https://jaspar.elixir.no/

Up-regulated or higher (500):
ABLIM1, ACBD3, ACSL3, ACTG1, ACTR2, ACVR1, ADAR, ADGRV1, ADIPOR2, AFF1, AFTPH, AGAP3, AHI1, ANKS1A, ANKS1B, ANXA6, APBB2, APLP2, APOD, APPBP2, ARF1, ARHGAP17, ARHGAP21, ARID1A, ARIH1,
ARPP19, ARRDC1, ARSD, ASAP2, ASTN2, ATP13A3, ATP2B1, ATP6V0D1, ATRNL1, ATRX, ATXN1, ATXN7, ATXN7L1, AVL9, B4GALT1, BAIAP2L1, BASP1, BCAT2, BCL2L11, BCLAF1, BMP7, BMPR1B, BRIP1, BUD23, CACNG4,
CADM1, CALR, CALU, CAPZB, CBFA2T2, CCDC12, CCDC14, CCNY, CCP110, CDC14A, CDC42EP4, CDV3, CDYL, CELF1, CEMIP2, CEP95, CERS6, CERT1, CHD4, CHST15, CLASP2, CLDN4, CLIC4, CLOCK, CLSTN1,
CLSTN2, CLU, CMIP, CNOT6, COA1, COBL, CPLANE1, CREB1, CRK, CSDE1, CSE1L, CSNK1G3, CSRP1, CST3, CTBP2, CTNNA1, CTTN, CXXC5, DAPK3, DENND4C, DEPDC5, DGKD, DIS3L2, DNAJC8, DNMBP,
DPH6, DPM2, DPY19L3, DSPP, DSTN, DTNB, EAPP, EARS2, ECE1, ECPAS, EEF1D, EEIG1, EGR1, EHBP1, EIF2AK2, EIF2AK3, EIF3B, ELAPOR1, EML4, ENOX2, ENPP1, EPB41L5, EPHA6, ERGIC1, ERMP1,
ERP44, ESRP1, ESYT2, ETF1, EXOC4, EXOC6, FAF1, FAF2, FAM222B, FAM53B, FANCC, FBXO9, FBXW11, FERMT2, FRYL, FTH1, FTL, FUT8, G3BP1, GAB2, GABPB1, GATAD2A, GDI2, GFRA1, GNA12,
GNA14, GNAQ, GPC6, GPCPD1, GPRC5A, GREB1, GTF2A1, GTF2IRD2B, GUSB, H1-10, H2BC8, HAT1, HEATR5B, HECTD4, HEXA, HIF1A, HNRNPC, HNRNPF, HOMER1, HSP90AB1, HSP90B1, HTATSF1, IARS1, IDE, IDS,
IER2, IFI27, IFI6, IFITM3, IGSF1, INTS1, INTS2, IRS1, IRS2, ISG20, ITGB3BP, ITGB4, ITGB5, ITPK1, JAK2, JARID2, JMJD1C, JMY, KAZN, KCNK1, KDM4A, KHDC4, KIF13A, KLF6, KMT2C,
KRT80, KTN1, KYNU, LARGE1, LDLRAD4, LLGL2, LMBRD2, LNPEP, LNX2, LOC102724023, LRP1B, LRP5, LRRFIP1, LRRFIP2, MAGI3, MAML3, MAP2K2, MAP3K2, MAP4K3, MAPK1, MAPKAPK2, MARCHF7, MARVELD2, MCC, MCFD2,
MDM2, MDN1, METTL16, MGAT5, MGLL, MIB1, MIDEAS, MLLT3, MNX1, MPG, MRPL13, MRPS21, MTBP, MTDH, MYH14, MYH9, MYO1D, MYO1E, MYO9A, NAALADL2, NAV2, NCOA2, NCOA5, NCOR1, NEBL,
NECAB1, NEDD4, NEMP1, NEO1, NFE2L2, NFX1, NIBAN2, NOL10, NOTCH3, NPEPPS, NR4A1, NR4A3, NRDE2, NRIP1, NSD1, NT5DC1, NUMB, NUP160, OCLN, OGA, OLA1, ORC5, OS9, OSBPL10, OSBPL9,
PAIP2, PARD3, PARD6B, PAWR, PBX1, PCLAF, PCMT1, PCMTD1, PCNX1, PCSK6, PDCD4, PDLIM5, PDS5A, PDXK, PER2, PFKFB3, PGR, PHF3, PHPT1, PIEZO1, PIP4K2A, PITPNC1, PKIB, PKN2, PKP2,
PLAA, PLEC, PLEKHA7, PLXNB2, PNPT1, POGZ, POLR1A, POLR2A, POMT2, PPFIA1, PPP1CB, PPP1R13B, PPP3CA, PRICKLE2, PRKAG2, PRKAR1A, PRKAR2A, PRKCE, PRKD2, PRLR, PRR14L, PSEN1, PSMD12, PSMD6, PTBP1,
PTBP2, PTBP3, PTK2, PTMA, PTPRA, PYGB, QRICH1, R3HDM1, RAB11FIP3, RAB31, RAB3GAP2, RABEP2, RABGEF1, RACK1, RALA, RALGAPA1, RARS1, RBFOX2, RBL1, RBM23, RBM47, RBPJ, RDX, RERE, REV3L,
RIPOR3, RNF19A, RNFT1, RO60, RPL15, RPL27A, RPLP0, RPS11, RPS13, RPS3, RSL1D1, RUSC2, RXRA, SACK1B, SASH1, SATB2, SCAMP2, SCARB1, SCUBE2, SDF4, SDHA, SDK1, SECISBP2L, SEMA3B, SEMA3C,
SENP5, SENP6, SERF2, SERINC5, SERPINA3, SET, SETD3, SFTPA2, SFXN1, SGMS1, SH3BP5, SHISA9, SIN3A, SINHCAF, SKP1, SLC16A6, SLC20A2, SLC25A1, SLC25A25, SLC26A2, SLC35E1, SLC39A6, SLC6A4, SLC7A1, SMAD3,
SMARCC1, SORCS1, SP3, SPAG9, SPATA17, SPIDR, SPPL2A, SPRED2, SPTBN1, SRSF10, STARD13, STAT1, STK4, STX12, STX16, SUMO2, SVIL, SYNE2, SYT1, SYTL2, TANGO6, TASP1, TBC1D22A, TBCK, TBL1XR1,
TCF12, TCF25, TFF1, TFF3, THSD4, TIMP3, TLK2, TMBIM6, TMCC1, TMEM120B, TMSB10, TNFAIP8, TNRC18, TOB1, TOR1AIP2, TP53, TPD52, TPM1, TPM4, TRAPPC9, TRIM27, TRIM33, TRIM37, TRIM56, TRIO,
TRPS1, TSG101, TSPAN12, TSPAN31, TTC17, TTC3, TTLL10, TUFT1, TXNIP, UBE2E2, UBE2H, UBE4B, UBN2, UBR5, UBTF, UBXN4, USP15, USP34, USP36, USP4, UTP18, VAV2, VCL, VMP1, VPS13B,
VPS37C, WASHC4, WDHD1, WEE1, WWOX, WWP1, XIAP, YAP1, YME1L1, YWHAZ, ZC3H14, ZC3HAV1, ZDHHC17, ZDHHC7, ZFAND3, ZFP36L1, ZMYM2, ZNF106, ZNF331, ZNF33A, ZNF367, ZNF644, ZNFX1, ZRANB3, ZSWIM6

Down-regulated or lower (499):
LRRC58 SAE1 XRCC2 PTPRF RBBP6 PDS5B GNGT1 YBX3 SBF2 ADARB1 PGCKA1 PTGES3 TMEM164 LRCH1 TM2D1 RAPGEF2 MYO6 RFX7 SPTSSB DSCAM BDP1 AKAP8L NCAPD2 APP NTN1
PKM GAPDH RPL7A RUFY1 WBP11 TFDP2 NR6A1 RPS18 TOP2A METTL15 BCAR3 ATP5F1E CUL3 CFDP1 NT5C2 ESR1 BCAS4 TMPRSS4 SAP130 DDX6 GNB1 KIF5B TUBA1B BCKDHB RPS6KB1
TUG1 UBL4A SGO2 PPIB MSL2 N4BP2L2 ACBD6 FDPS RDH11 RPL35 CAMTA1 CBL PAPOLA E2F3 DCTPP1 ANLN AK1 DYNC1H1 KANSL1 SLF2 CDH18 EMSY PHF14 RABGAP1 COP1
ADAM15 CYBA GAN TUBB4B DCDC2 ETFA GPATCH8 THOC7 URI1 NUDC CRTC1 CAMSAP2 TPT1 NAA10 RAVER1 UTRN HMCN1 SUGP2 RPS4X KCNJ3 NFIB SLC38A1 AP2M1 CTSD ROCK2
CERS4 POLK IGFBP5 S100A13 TIMM17B GAPVD1 SETD2 USP14 CAPN1 PPM1H TSC22D1 BABAM2 RPRD2 ACAP2 DHX32 STK38 NPRL3 KIF21A CYP1B1 GLCCI1 CD81 TRAM1 MACROD2 CHD7 PRR11
H2BC5 RAB7A CUX1 CORO1B CCDC6 USP32 RPRD1A NR2F2 ARHGAP12 TAX1BP1 PIAS1 ADCY1 S100A11 NRG3 DNAJC5 GALNTL6 UBR2 ERBB4 CYRIB TBC1D9 CCT3 NPAS3 MKLN1 PDIA6 PICALM
SIL1 GSR THEM6 NCOA6 TPD52L1 GRINA HP1BP3 PCYOX1 FAM120A NME3 CEP350 PPP4R2 GOLGA2 PRTG EIF4G1 DNAJC1 H4C3 PRELID1 NFATC2 TTC6 PTPN11 TENM3 NHERF1 SRMS PPP4R3A
FAM120C VKORC1L1 HOMER2 GTF2F1 FAM193B HMMR NCK1 PPDPF LEMD3 SH3GLB2 SLC38A2 ITSN1 SAFB LARP1 SNRPA DPEP2 BCAS1 LMNB2 INSR UROS WDR7 SMURF1 ZMYND11 LURAP1L DENND5A
STC2 DAAM1 DCAF7 CDC50A USP11 IGFBP4 SEC24D ZC3H18 BPTF TET2 PHB2 TINCR MTOR MED12L CLASP1 FGF13 RHOC LRMDA SLC24A3 RHOBTB3 CERCAM GATAD2B PTTG1IP EIF3A FAM174B
SEPTIN7 WAC SNRPC EIF3G UBXN7 DHRS7B ERC2 RPS12 TEX2 HIPK1 FAM193A PAN3 RPS2 OPA3 PRKCH SEPTIN6 IPO11 ST6GALNAC2 STARD10 MYCBP2 CCZ1B H2AX RNGTT PSPC1 ATP5MF
CPA6 TXN2 STAU2 RUFY2 RTN3 HECTD1 NIN DHTKD1 HSPA8 FNBP1 OXA1L PSMB4 MYL6 AMZ1 TENT2 YBX1 RASGRP1 CCDC170 STRBP MARK2 PARP1 ERCC8 ATP9A HIVEP3 KCNK6
WBP1L WDR33 XPR1 ANKRD50 ALCAM FASN SPPL3 P4HA1 DDX17 HADHA REV1 ZCCHC2 ANK3 PREX1 RAD9A CCSER1 SNTB2 DYRK1A KDM5B PSMD1 ZNF398 BRI3BP GTF3C1 PLCB1 ATP8B1
CBX1 SKIC3 SRBD1 KRT19 CCND1 MON2 TSPAN15 COPG2 SMYD3 ANKLE2 LYPD6B NFE2L1 VCP UNKL TANC2 KAT6B AREG TAF3 NT5C3A SBNO1 BSG SMC1A SMIM44 MED27 NSD3
CENPF DMXL1 GANAB CRYBG1 MEGF9 DNA2 ASPM BTBD7 TULP4 VAMP8 RPS8 LOC112694756 PRKAG1 GOLIM4 ELOB KPNA3 RSBN1 PA2G4 DPY19L4 POM121C EEF1A2 DPYD ARHGAP35 BAIAP2 TRIP11
LYPD6 ARRB1 FLNA CS PRRC2B JPT1 IGF1R DDB2 SMARCA4 CELSR2 ANO6 CNOT2 LIN54 IMMP2L MAP4K5 ATXN3 HMGB1 DDOST ELOF1 REEP3 RPS29 RSRC1 ASH1L MYOF ZMYND8
TMEM245 TUBB DLC1 PCBP3 OXR1 SRGAP1 UXS1 ITPR2 ZNF217 KMT5B RPS9 PPP2R5E MAST4 TMEM178B ORC4 ANKIB1 CLTC NALF1 GET3 RPS15 SF3B3 MRPS25 TPR MCM4 SUCO
KDM3B RPS19 RAPH1 TPX2 XRN1 ZNF407 ZHX3 OSBPL8 SNRNP200 TEX10 LRBA GFOD2 TJP1 PACS1 HSPH1 ABCC3 RPS6 DNAJC13 CLPX EIF3I BMPR1A PPP1CA GFOD1 MAP7 POTEF
COX6C MAN1A1 PUS7 MED13 GTF2I CAMK2G TBK1 RGS6 INPP4B NR2C1 CARMIL1 ELK4 GALNT3 PPM1D WDFY3 ERICH1 DCTN4 SCAMP3 ADAT1 TMTC2 HERC2 SND1 SEC23A PRSS23 SIPA1L1
EEF1B2 SELENBP1 WDR83OS RNF149 NSD2 FLNB BCAS3 TKT VPS72 PGRMC1 GNPTAB HSP90AA1 TOM1L2 USP40 PSMD8 GCN1 AGR2 ZNF804B ARHGEF28 NFAT5 NIPBL AP3B1 GRHL2 ZC3H7B XPC
ERBIN DENND1A CHD6 BAZ1A NUCKS1 KRT8 RGS3 ATOSA KRT18 GPATCH2 ZNF236 EPB41L1 GNAS HDLBP OTUD7B TMPO TAOK3 PSMB5 NDUFAB1 ITFG1 RUVBL1 FBXW7 RPTOR KDM2A
